# MGS83 Rat gastrocnemius dexamethasone v untreated PMID 14618091

Organism: Homo sapiens
Source: Enrichr library SysMyo Muscle Gene Sets
Set type: genes differentially expressed in disease samples or models against controls
Resource: http://sys-myo.rhcloud.com/

Up-regulated or higher (5):
AMPD3 HMGCS2 LOC100365047 ARG2 CD24

Study: PMID:14618091
